BRD-K77520720
Homo sapiens, Harmonizome dataset LINCS L1000 CMAP Chemical Perturbation Consensus Signatures

Set type: small molecule perturbation
Association: gene-small molecule associations by differential expression of gene following small molecule perturbation
Measurement: gene expression by L1000 assay

Increased expression (252):
DMRT1, CSNK2A2, GPR35, ITSN1, EPS8L2, TNK1, FAM168B, GADD45A, GTF3C5, LY6G6D, WDR1, LRPAP1, OXCT2, DRAP1, CHST3, PRSS21, SLC35C1, GCGR, TUBB2A, TNFAIP1, RND2, RNF31, NENF, ANP32B, IMPDH2,
CDS2, GALE, TRPV4, STAT3, NIPAL3, WDR4, UNC119B, POLG, SCMH1, CELP, FURIN, SOCS7, MLEC, EIF2S3, ESPL1, STK11, HROB, GRB14, PYGB, CRHR1, ABCF2, CTIF, PLA2G2D, NHLH2, CNMD,
SNRNP200, MYH11, CLUH, SMG6, MPRIP, SND1, LIMK1, KIF21B, SF3B2, TOMM40, HOXC13, RRP1, PABPC4, CRTC3, PRKCSH, RABEP1, RPL7, CTCF, KIF1C, LEFTY1, COL11A2, FSTL3, PBX2P1, RBM4, PIWIL2,
TYRO3, ST3GAL2, PPP1R17, KIF2C, PWP2, GNL1, TUFM, NUDC, XRCC6, CNN2, TCOF1, DHX9, YBX1, NR0B2, EEIG1, RPS23, AICDA, MBTPS1, ARHGEF11, TAF15, NEUROD2, CES1, IL17B, RRP1B, DDX25,
PDGFB, TMEM214, EIF5B, OSBPL9, TAOK2, CACFD1, GPI, DKC1, PRL, LTA, KANSL3, CYTH2, MUC13, PSME3, SSRP1, PTPN11, NEFH, CIZ1, MRPL12, CRYBG2, RPL37A, PACS1, DPP3, PES1, RCC1,
SENP3, SZT2, FLII, GLI3, EML2, LRP5, PIP4K2B, RPS18, NDRG3, SSBP3, PLXNB1, CHIT1, PLIN1, NACC2, CRYAB, CD70, TAF6L, RPL41, RPL32, HTATSF1, KIF25, PITPNM1, CHPF2, RELA, RPS14,
PSMC3, SLC22A7, IDH3G, IVNS1ABP, PRND, KDM1A, IGFBP1, NGF, HSP90B2P, RPL23A, CTSZ, IQGAP1, SUPT16H, BICRA, RPS2, PLOD3, DHPS, GRWD1, BRMS1, CHRD, FKRP, BFSP1, RUVBL1, CLIP2, KCNJ9,
NBPF10, SAMD9, SLC22A3, F2, VPS13D, CDK9, SEMA4G, UBASH3A, DKKL1, AURKB, SYNE2, KLC2, KCNC4, TBC1D1, AOC3, TCP11L1, DVL3, PPP2R1A, TRIM17, EIF6, EXTL1, CDX2, KDM5C, GALNT10, LINC01963,
LIPE, STIM1, MICALL1, SLC4A2, ACTL7B, CDK12, NOTCH4, WWC2, RIC8A, CSF2, GBP2, EDN2, GTF2F1, EIF4G1, KEAP1, CBX6, GPSM2, ARHGAP1, PNN, FBL, DLX6, RNF121, EHBP1, RECQL4, DDX51,
CFL1, NOS3, PMS2P4, NCKIPSD, MCM3, PSMB5, DHX16, LRRC61, FAM131B, MFGE8, APH1A, C8B, KDM8, BLTP2, EVX1, SGSM2, OR10J1, ENTPD6, TOM1L2, KMT2D, HR, PCDHB3, HCN2, CAMSAP1, ALKBH4,
CTSB, PCYOX1

Decreased expression (227):
RPS27A, RPS15A, VDAC1, RPL22, NDUFA1, ATF5, FGL2, MNDA, DHRS7, SKP2, PLGRKT, CLEC4A, HSD17B11, CD86, RPS3A, MRPL40, SNRPF, CENPU, FCGR2B, PGRMC1, RPS21, ABI3BP, EAF2, ITGAM, MAP3K13,
ATP6V1D, LOC100130331, C1orf174, CLEC7A, FCGR2A, PTGS1, H2BC15, KIN, ZNF362, TRIM48, NCF4, CEL, NIPSNAP3B, DTWD1, UQCRQ, UBR7, FAABTP, FCER1A, UQCR11, EOLA2-DT, CSF2RB, ABCA12, CYP19A1, CCL11, ZNF140,
TM6SF1, ATOX1, CASQ1, MMP1, ORC4, RAD51AP1, CDC45, WRNIP1, RAB32, KLRB1, CRELD2, ERI2, SLC46A3, ARF4, CDS1, AMOT, EXPH5, SDF2L1, P2RY14, DNAI4, TLR3, FMO5, HLA-DMB, LRRC17, SIGLEC7,
OR2B2, SPIB, BCL2A1, MOXD1, TMEM268, BIN2, FMO1, MINPP1, ANKRD28, OLAH, SGCD, ZNF770, GALK2, FBXL4, G3BP1, FRK, ZCCHC4, ABHD5, ZBED8, MYEF2, LCE2B, CLEC1A, CBLIF, GUCY1A1, AKR7A2,
REN, TSPYL1, RGS1, TPK1, RBX1, CORIN, IFT27, PPIC, TNFSF4, RGS9, ALOX5, SMURF2, COL21A1, MAGOHB, FCGR3B, CYSLTR2, DNAJB14, ADAM8, TLR1, TLR5, ENOPH1, GP5, ADH5, SERPINB7, NDUFA6,
TMEM97, H2AZ1, EIF1, SYK, MIS12, MC5R, ARHGAP25, ERP44, HMGCS1, PTS, UNC5C, PRRG4, TLR2, ZNF484, C1orf50, MLH3, CSRNP3, LY6G6C, CIITA, COL8A2, ACYP1, DAB2, ING4, MGST2, GRM5,
ALOX5AP, SIPA1L1, METTL5, SLCO4C1, CD160, CD320, CLCN5, SULT1E1, KRT2, RPA3, ETNK1, DSC1, PNP, IL37, PANX1, TUBB1, COMMD8, GDNF, CALML5, TIAM2, HLA-DPA1, COX7B, THAP10, HLA-DRB6, SNX3,
SCAND1, JAK2, PDZK1IP1, TOM1L1, CHP2, GLT8D1, NPL, TYRP1, ATP5MJ, SLC35D2, STEAP1, PTER, ISLR, MYOC, VRK1, CTSC, CRELD1, CTAGE1, PEX3, CYB5A, TRPC6, MRPS22, PRPF18, NIT2, CNOT2,
PTPN22, DSE, ACKR4, ARHGEF26, ARMCX5, GOLPH3L, DSG1, NDUFB1, GABARAPL2, DYNC2H1, OSTM1, ZBTB11, CNR2, CETN2, ASNSD1, LMO2, FAM163A, REL, CASP1, PTRH2, NSDHL, ZBTB24, TYROBP, BIRC3, RPAIN,
BCL10, SEC61B
